# CRCGN016_MCF10A.WT.HP_24H:J17

Organism: Homo sapiens
Source: Harmonizome dataset Carcinogenome Chemical Perturbation Carcinogenicity Signatures
Set type: small molecule perturbation
Association: gene-small molecule perturbation associations by differential expression of gene following small molecule perturbation
Measurement: gene expression by L1000 assay

DMSO perturbation at 24 h in MCF10A.WT.HP (Carcinogenome)

Increased expression (11):
CXCR4, AGR2, AXIN1, OLFML2B, CHMP6, ACAA1, ZMIZ1, PPARG, DHRS2, DNAJB1, MYLK

Decreased expression (6):
- NT5DC2 (5'-nucleotidase domain containing 2)
- PRPF4 (pre-mRNA splicing tri-snRNP complex factor PRPF4)
- SLC7A5 (solute carrier family 7 member 5)
- UFM1 (ubiquitin fold modifier 1)
- ANXA2 (annexin A2)
- NGRN (neugrin, neurite outgrowth associated)
